# Temuterkib_NCI-H1573

Organism: Homo sapiens
Source: Harmonizome dataset Tahoe Therapeutics Tahoe 100M Perturbation Atlas
Set type: drug perturbation
Association: gene-drug perturbation associations by differential expression of gene following drug perturbation
Measurement: gene expression by RNA-seq

Temuterkib perturbation in NCI-H1573 cell line (Tahoe Therapeutics)

Increased expression (100):
- ASPH (aspartate beta-hydroxylase)
- GRAMD1B (GRAM domain containing 1B)
- HSP90B1 (heat shock protein 90 beta family member 1)
- THSD4 (thrombospondin type 1 domain containing 4)
- MCL1 (MCL1 apoptosis regulator, BCL2 family member)
- CXCL8 (C-X-C motif chemokine ligand 8)
- ARIH1 (ariadne RBR E3 ubiquitin protein ligase 1)
- SLTM (SAFB like transcription modulator)
- INTS6 (integrator complex subunit 6)
- PDLIM5 (PDZ and LIM domain 5)
- CEACAM6 (CEA cell adhesion molecule 6)
- BCAR3 (BCAR3 adaptor protein, NSP family member)
- DOCK5 (dedicator of cytokinesis 5)
- SEMA3C (semaphorin 3C)
- HSP90AA1 (heat shock protein 90 alpha family class A member 1)
- TXNRD1 (thioredoxin reductase 1)
- HSPA5 (heat shock protein family A (Hsp70) member 5)
- SAMD4A (sterile alpha motif domain containing 4A)
- LMO7 (LIM domain 7)
- HOMER1 (homer scaffold protein 1)
- MYOF (myoferlin)
- VMP1 (vacuole membrane protein 1)
- PHLDB2 (pleckstrin homology like domain family B member 2)
- HNRNPA2B1 (heterogeneous nuclear ribonucleoprotein A2/B1)
- NABP1 (nucleic acid binding protein 1)
- USP53 (ubiquitin specific peptidase 53)
- CMIP (c-Maf inducing protein)
- GPRC5A (G protein-coupled receptor class C group 5 member A)
- HERC4 (HECT and RLD domain containing E3 ubiquitin protein ligase 4)
- HSPA8 (heat shock protein family A (Hsp70) member 8)
- ZSWIM6 (zinc finger SWIM-type containing 6)
- AREG (amphiregulin)
- ANXA2 (annexin A2)
- PM20D1 (peptidase M20 domain containing 1)
- DSCAM (DS cell adhesion molecule)
- LPP (LIM domain containing preferred translocation partner in lipoma)
- PABPC1 (poly(A) binding protein cytoplasmic 1)
- SCEL (sciellin)
- HSP90AB1 (heat shock protein 90 alpha family class B member 1)
- AKAP12 (A-kinase anchoring protein 12)
- SMYD3 (SET and MYND domain containing 3)
- PTK2 (protein tyrosine kinase 2)
- MAML3 (mastermind like transcriptional coactivator 3)
- MACF1 (microtubule actin crosslinking factor 1)
- RERE (arginine-glutamic acid dipeptide repeats)
- ERRFI1 (ERBB receptor feedback inhibitor 1)
- ANKRD11 (ankyrin repeat domain 11)
- DOCK1 (dedicator of cytokinesis 1)
- HIVEP2 (HIVEP zinc finger 2)
- SRGAP1 (SLIT-ROBO Rho GTPase activating protein 1)
- TPM4 (tropomyosin 4)
- ATP1B3 (ATPase Na+/K+ transporting subunit beta 3)
- IMMP2L (inner mitochondrial membrane peptidase subunit 2)
- VCL (vinculin)
- MYO1E (myosin IE)
- PKM (pyruvate kinase M1/2)
- ELL2 (elongation factor for RNA polymerase II 2)
- ASAP1 (ArfGAP with SH3 domain, ankyrin repeat and PH domain 1)
- GSK3B (glycogen synthase kinase 3 beta)
- SLC7A11 (solute carrier family 7 member 11)
- ITGB1 (integrin subunit beta 1)
- CTBP2 (C-terminal binding protein 2)
- EXT1 (exostosin glycosyltransferase 1)
- BZW1 (basic leucine zipper and W2 domains 1)
- ABL2 (ABL proto-oncogene 2, non-receptor tyrosine kinase)
- IGF1R (insulin like growth factor 1 receptor)
- SHANK2 (SH3 and multiple ankyrin repeat domains 2)
- CSNK1A1 (casein kinase 1 alpha 1)
- GAPDH (glyceraldehyde-3-phosphate dehydrogenase)
- NEDD4L (NEDD4 like E3 ubiquitin protein ligase)
- YWHAZ (tyrosine 3-monooxygenase/tryptophan 5-monooxygenase activation protein zeta)
- IGFBP3 (insulin like growth factor binding protein 3)
- FNDC3A (fibronectin type III domain containing 3A)
- STC1 (stanniocalcin 1)
- OXSR1 (oxidative stress responsive kinase 1)
- ANXA1 (annexin A1)
- EZR (ezrin)
- NTN4 (netrin 4)
- AGAP1 (ArfGAP with GTPase domain, ankyrin repeat and PH domain 1)
- TNFAIP8 (TNF alpha induced protein 8)
- RAB10 (RAB10, member RAS oncogene family)
- ACTG1 (actin gamma 1)
- FBXO11 (F-box protein 11)
- APLP2 (amyloid beta precursor like protein 2)
- PITPNC1 (phosphatidylinositol transfer protein cytoplasmic 1)
- PPP1R15A (protein phosphatase 1 regulatory subunit 15A)
- CANX (calnexin)
- ERC1 (ELKS/RAB6-interacting/CAST family member 1)
- TRAPPC9 (trafficking protein particle complex subunit 9)
- PTMA (prothymosin alpha)
- DST (dystonin)
- HYOU1 (hypoxia up-regulated 1)
- UGDH (UDP-glucose 6-dehydrogenase)
- FUS (FUS DNA/RNA binding protein)
- BRIP1 (BRCA1 interacting DNA helicase 1)
- TEAD1 (TEA domain transcription factor 1)
- ENO1 (enolase 1)
- FZR1 (fizzy and cell division cycle 20 related 1)
- PLS3 (plastin 3)
- MYO5B (myosin VB)

Decreased expression (100):
- EGFR (epidermal growth factor receptor)
- ANKRD12 (ankyrin repeat domain 12)
- TMSB10 (thymosin beta 10)
- ERO1A (endoplasmic reticulum oxidoreductase 1 alpha)
- CYP24A1 (cytochrome P450 family 24 subfamily A member 1)
- MT2A (metallothionein 2A)
- NDRG1 (N-myc downstream regulated 1)
- TMTC2 (transmembrane O-mannosyltransferase targeting cadherins 2)
- STAT1 (signal transducer and activator of transcription 1)
- PTGS2 (prostaglandin-endoperoxide synthase 2)
- FAM13A (family with sequence similarity 13 member A)
- NAMPT (nicotinamide phosphoribosyltransferase)
- FTH1 (ferritin heavy chain 1)
- NGLY1 (N-glycanase 1)
- RPS3 (ribosomal protein S3)
- TMEM165 (transmembrane protein 165)
- SEC61G (SEC61 translocon subunit gamma)
- LANCL2 (LanC like glutathione S-transferase 2)
- ZMYND8 (zinc finger MYND-type containing 8)
- DDX17 (DEAD-box helicase 17)
- SLC25A37 (solute carrier family 25 member 37)
- IFI6 (interferon alpha inducible protein 6)
- LRP1B (LDL receptor related protein 1B)
- OSMR (oncostatin M receptor)
- RAB27B (RAB27B, member RAS oncogene family)
- MCTP1 (multiple C2 and transmembrane domain containing 1)
- RPS12 (ribosomal protein S12)
- LOC112694756 (uncharaterized LOC112694756)
- FHIP1A (FHF complex subunit HOOK interacting protein 1A)
- SON (SON DNA and RNA binding protein)
- RPL37A (ribosomal protein L37a)
- ARHGAP32 (Rho GTPase activating protein 32)
- SPTSSA (serine palmitoyltransferase small subunit A)
- HLA-B (major histocompatibility complex, class I, B)
- AKR1C1 (aldo-keto reductase family 1 member C1)
- RNF19A (ring finger protein 19A, RBR E3 ubiquitin protein ligase)
- CAMTA1 (calmodulin binding transcription activator 1)
- MGAT4C (MGAT4 family member C)
- S100P (S100 calcium binding protein P)
- PARP14 (poly(ADP-ribose) polymerase family member 14)
- MKNK2 (MAPK interacting serine/threonine kinase 2)
- FRY (FRY microtubule binding protein)
- GPC6 (glypican 6)
- MT1X (metallothionein 1X)
- MRPS6 (mitochondrial ribosomal protein S6)
- B2M (beta-2-microglobulin)
- PDE4D (phosphodiesterase 4D)
- RPL26 (ribosomal protein L26)
- CAV1 (caveolin 1)
- RPS24 (ribosomal protein S24)
- RPL19 (ribosomal protein L19)
- RPS6 (ribosomal protein S6)
- RPS27 (ribosomal protein S27)
- KIAA1217 (KIAA1217)
- IFNAR2 (interferon alpha and beta receptor subunit 2)
- PRRC2C (proline rich coiled-coil 2C)
- MAP3K2 (mitogen-activated protein kinase kinase kinase 2)
- MON2 (MON2 regulator of endosome-to-Golgi trafficking)
- RPL17-C18orf32 (RPL17-C18orf32 readthrough)
- CPEB2 (cytoplasmic polyadenylation element binding protein 2)
- S100A9 (S100 calcium binding protein A9)
- SLC38A1 (solute carrier family 38 member 1)
- CAB39 (calcium binding protein 39)
- H1-0 (H1.0 linker histone)
- ESCO1 (establishment of sister chromatid cohesion N-acetyltransferase 1)
- CYFIP1 (cytoplasmic FMR1 interacting protein 1)
- PPP3R1 (protein phosphatase 3 regulatory subunit B, alpha)
- RPL30 (ribosomal protein L30)
- RPL36 (ribosomal protein L36)
- ADGRF1 (adhesion G protein-coupled receptor F1)
- MARF1 (meiosis regulator and mRNA stability factor 1)
- YEATS2 (YEATS domain containing 2)
- TMEM87A (transmembrane protein 87A)
- PPP2R2A (protein phosphatase 2 regulatory subunit Balpha)
- CD55 (CD55 molecule (Cromer blood group))
- REL (REL proto-oncogene, NF-kB subunit)
- CAMK2D (calcium/calmodulin dependent protein kinase II delta)
- ESYT2 (extended synaptotagmin 2)
- RPS19 (ribosomal protein S19)
- NDE1 (nudE neurodevelopment protein 1)
- SERPINB1 (serpin family B member 1)
- PMP22 (peripheral myelin protein 22)
- RPS21 (ribosomal protein S21)
- EPAS1 (endothelial PAS domain protein 1)
- ZFAND6 (zinc finger AN1-type containing 6)
- FRMD4B (FERM domain containing 4B)
- S100A6 (S100 calcium binding protein A6)
- RPL7 (ribosomal protein L7)
- BTG1 (BTG anti-proliferation factor 1)
- BIRC3 (baculoviral IAP repeat containing 3)
- ARRDC3 (arrestin domain containing 3)
- SP3 (Sp3 transcription factor)
- IFIH1 (interferon induced with helicase C domain 1)
- CDCP1 (CUB domain containing protein 1)
- MX1 (MX dynamin like GTPase 1)
- NRIP1 (nuclear receptor interacting protein 1)
- RIGI (RNA sensor RIG-I)
- RPL34 (ribosomal protein L34)
- CAPZA1 (capping actin protein of muscle Z-line subunit alpha 1)
- KMT2A (lysine methyltransferase 2A)
